# PDE4D

Organism: Homo sapiens
Source: Harmonizome dataset LINCS L1000 CMAP CRISPR Knockout Consensus Signatures
Set type: gene perturbation
Association: gene-gene associations by differential expression of gene A following perturbation of gene B
Measurement: gene expression by L1000 assay

phosphodiesterase 4D, cAMP-specific. This gene encodes one of four mammalian counterparts to the fruit fly 'dunce' gene. The encoded protein has 3',5'-cyclic-AMP phosphodiesterase activity and degrades cAMP, which acts as a signal transduction molecule in multiple cell types. This gene uses different promoters to generate multiple alternatively spliced transcript variants that encode functional proteins.[provided by RefSeq, Sep 2009] (NCBI Entrez Gene Database, 5144)

Increased expression (250):
HSPB1, LCN2, CD9, ADD3, IGFBP2, AUTS2, BCL2A1, SLC26A2, PITX3, FOLR1, ALOX5AP, MAL, CA12, SLPI, FAM107A, CCL20, TIMM22, KRT5, SLC15A2, IL2RG, MYB, SORL1, LTF, TACSTD2, MT1X,
SAT1, TARBP1, CHI3L1, HTRA1, COG7, KRT14, XIC, CLEC5A, KCNJ15, BBOX1, H2BC5, CD59, NEBL, TREM1, MMP8, BCL11A, CST7, CSTA, CETN2, ENC1, BAMBI, MRPS16, PRSS21, PRAME, TFDP2,
FPR1, MT1G, S100A9, WFDC2, NRCAM, RUBCNL, FCGBP, ALOX5, TNFAIP3, SAMSN1, CXCL8, ETHE1, SIRT3, MRPL40, CEMIP, MT1HL1, CTSD, AOC1, NOX1, IPO7, SERPINB2, LPAR6, SIRT5, TM7SF3, PECR,
ARG1, ERAP2, CTSS, GLUL, CEACAM8, LTA4H, MYOF, PPT1, EYA2, H2AC6, PRTN3, CRIPT, DLEU1, RGS1, RGS10, RALA, RCBTB2, KLK11, NRIP3, CYBRD1, CAPG, ACOT13, STEAP1, MT1E, COCH,
CLNS1A, TNFSF10, IGLL1, XPNPEP1, WIPI1, PER1, PTK2B, PITPNC1, TSC22D1, KLF9, RMND1, S100A12, LAMP3, AQP3, FAM171A1, PRG2, CLDN10, S100A8, CDK14, CHP1, KRT15, GSTO1, ATP5PD, LZTS3, FCN1,
FOXG1, FTH1, S100A11, IFITM1, AREG, STAT5B, DOK5, CREBL2, SVIL, CPA3, LY75, IL1R1, EMX2, SLC17A5, ALCAM, ATP5MC2, MVP, CTSB, ACP3, PRPF4, NQO1, PLAUR, ADK, MT1H, PYGB,
KCNN4, RFNG, ZNF91, SH3YL1, MT2A, SELL, ALDH5A1, DEPTOR, PPP1R11, SMURF2, H1-2, KLK10, MAP7, RFTN1, RAB13, NGRN, PHACTR1, FGGY, PADI4, COA3, PERP, IL6ST, PTPRO, QDPR, C5AR1,
IFNAR1, PLP1, RSL1D1, NME4, IFITM2, CNOT4, TSPAN31, SCGB1A1, SATB2, IQGAP1, C3AR1, CAMK2N1, KDELR3, FAR2, SERPINA1, RAB11FIP1, AMACR, PRAF2, GALNT1, ANKRD13C-DT, MS4A3, VSIG4, NUCB2, BCAT1, FLOT1,
CLMN, DNMBP, AK4, F3, SOD2, GFAP, TARP, FGFR3, C1RL, BASP1, ARHGDIB, WNT5B, ATP6V1F, SLC2A5, NPC2, SLC39A8, RABEPK, ANXA1, MAPK14, SOCS2, C1orf54, SCN3A, CD74, PIK3CB, PNRC1,
UQCRH, CERS6, FN1, CRELD2, MPHOSPH8, MGAM, MZB1, AQP9, ERAP1, CD3D, YPEL5, COMT, SERINC5, ALDH6A1, KAT7, LETMD1, BPI, HCLS1, MMP9, PAAF1, MR1, TASP1, HSD11B2, SLC22A4, BPGM

Decreased expression (250):
EEF1A2, FABP4, CHAC1, ASPN, ADO, PRDX2, COL15A1, COL14A1, FBLN1, RTN2, PDGFRL, GREM1, ADH1B, NPY1R, HOXC6, DCN, FRZB, EGR2, MFAP4, MFAP5, CDC20, HSD17B2, CILP, CXCL14, PTGIS,
RGS5, SLC38A1, SERPINF1, CD36, FGL2, SPON2, G0S2, NID1, CHRDL1, PLN, LAMP5, LUM, SPINK1, DUSP5, GULP1, COL6A2, DPT, TGFBR3, ANK2, CCL8, IGF1, LY6E, C1S, GCH1, ANXA5,
GOLGA8A, GPC3, PTGER3, SFRP1, AKR1B10, DYNLL1, ANGPTL2, ADAMTS5, OGN, FILIP1L, ZFPM2, DCLK1, AMIGO2, PCDH17, NLGN4X, MXRA5, VLDLR, RET, GEM, SUB1, GAS1, SLIT2, TMEM45A, CA2, FBLN2,
RNPS1, ABCB6, EPB41L3, C1R, PCSK5, FA2H, SAMD4A, CXCL12, FZD2, TIMM17B, REC8, PMP22, FSTL1, TMSB15A, PLAAT3, MYH11, NELL2, GSTT1, PCSK6, METRN, ADGRG2, MTA1, CCNA2, CFD, RCAN2,
HSPB8, PDLIM5, PTN, SEPTIN10, SVEP1, RGS16, LAMA2, AGR2, SLCO4A1, FHL1, RFC5, PPL, MEOX1, SOX11, ASS1, OLFM1, GYG2, CALD1, ECM2, MAN2A1, ELAC2, ATP5F1D, GATM, KANK2, RAPSN,
COL10A1, GNA11, TFF3, TM4SF4, GNAS, ADIPOQ, ACKR3, CYP26B1, LAMA5, SFRP4, PLCXD1, CCL21, RBM26, CHGB, GAL, AKAP12, INSR, PDLIM3, ADGRF5, DES, F13A1, LHFPL6, PLIN1, PDE10A, INPP5A,
THBS4, MAPK6, CD209, PPP1R1A, ASNS, COL5A2, TARS1, TIMP3, LGR4, REG1A, ECT2, P2RY14, MX1, EGLN3, ABHD3, KCNK3, TAGLN, MMP11, CCL4, ITIH5, TFF1, CTSK, KCNS3, TPBG, TGFBI,
ACTC1, REEP1, DDR2, ENPP2, SLC19A2, CAV1, GOLM1, PLAGL1, AKT1, RAMP1, CCL19, IRF8, PLPP2, CRISPLD2, ZNF532, PPARG, TOX3, COL3A1, GRK5, FADS1, S100A4, SETBP1, MYRF, CLEC3B, MTCL1,
PROCR, LMO2, MS4A6A, TRPM4, HNRNPM, COL4A1, PANK3, EIF3B, AMOTL2, SYNM, ACTB, CPE, CCL2, DUSP7, LTBP4, RASA4, RNF4, ASPH, ZMAT4, MIR22HG, DDX3X, KCNE4, RABGGTB, APLP2, PTCH1,
RUFY3, CRY1, EIF4G1, CALCA, PLA2G2A, CHGA, SLC7A5, GNG11, DPYSL3, TCERG1, PNMA1, PLXDC1, ALDH1A3, LDB3, TIMM13, TLCD3A, CFH, FAM3C, HHEX, TBK1, TRIO, SLC20A1, FGFR1, PLAT, PRSS8

Link: https://ncbi.nlm.nih.gov/gene/5144
